# LJP005 HS578T 24H-TG-101348-3.33

Organism: Homo sapiens
Source: Enrichr library LINCS L1000 Chem Pert
Set type: genes differentially expressed after treatment with a drug or compound
Resource: https://clue.io/

Up-regulated or higher (63):
- PEG3 (paternally expressed 3)
- PIR (pirin)
- GMPR (guanosine monophosphate reductase)
- RGCC (regulator of cell cycle)
- SQSTM1 (sequestosome 1)
- VWA5A (von Willebrand factor A domain containing 5A)
- INSIG1 (insulin induced gene 1)
- H2BC12L (H2B clustered histone 12 like)
- CDKN1A (cyclin dependent kinase inhibitor 1A)
- SAT1 (spermidine/spermine N1-acetyltransferase 1)
- TSC22D3 (TSC22 domain family member 3)
- SQLE (squalene epoxidase)
- F13A1 (coagulation factor XIII A chain)
- SST (somatostatin)
- MYO6 (myosin VI)
- ID4 (inhibitor of DNA binding 4)
- C7 (complement C7)
- H1-2 (H1.2 linker histone, cluster member)
- RAB4A (RAB4A, member RAS oncogene family)
- AKR1C1 (aldo-keto reductase family 1 member C1)
- STXBP1 (syntaxin binding protein 1)
- PLEKHB1 (pleckstrin homology domain containing B1)
- YPEL5 (yippee like 5)
- SCD (stearoyl-CoA desaturase)
- NDRG1 (N-myc downstream regulated 1)
- GATA6 (GATA binding protein 6)
- WASF3 (WASP family member 3)
- NQO1 (NAD(P)H quinone dehydrogenase 1)
- SULT1A1 (sulfotransferase family 1A member 1)
- GOLGA8A (golgin A8 family member A)
- TRIB2 (tribbles pseudokinase 2)
- HMOX1 (heme oxygenase 1)
- RBP1 (retinol binding protein 1)
- DDIT4 (DNA damage inducible transcript 4)
- TPP1 (tripeptidyl peptidase 1)
- CAPN2 (calpain 2)
- SLC67A1 (solute carrier family 67 member 1)
- MAN2B1 (mannosidase alpha class 2B member 1)
- COLEC12 (collectin subfamily member 12)
- PIK3R3 (phosphoinositide-3-kinase regulatory subunit 3)
- JUND (JunD proto-oncogene, AP-1 transcription factor subunit)
- H2AC6 (H2A clustered histone 6)
- H2BC12 (H2B clustered histone 12)
- SLC7A11 (solute carrier family 7 member 11)
- MAF (MAF bZIP transcription factor)
- FHL1 (four and a half LIM domains 1)
- LAMP2 (lysosome associated membrane protein 2)
- PDZK1IP1 (PDZK1 interacting protein 1)
- RPL31 (ribosomal protein L31)
- HLA-DQA1 (major histocompatibility complex, class II, DQ alpha 1)
- FGF13 (fibroblast growth factor 13)
- FEZ2 (fasciculation and elongation protein zeta 2)
- AKR1C2 (aldo-keto reductase family 1 member C2)
- NEU1 (neuraminidase 1)
- ADI1 (acireductone dioxygenase 1)
- SELENOP (selenoprotein P)
- HMGCS1 (3-hydroxy-3-methylglutaryl-CoA synthase 1)
- SPON1 (spondin 1)
- DHCR24 (24-dehydrocholesterol reductase)
- LAGE3 (L antigen family member 3)
- CCDC85B (coiled-coil domain containing 85B)
- MXI1 (MAX interactor 1, dimerization protein)
- EPHX1 (epoxide hydrolase 1)

Down-regulated or lower (99):
- TMEM97 (transmembrane protein 97)
- TRIP13 (thyroid hormone receptor interactor 13)
- APOBEC3B (apolipoprotein B mRNA editing enzyme catalytic subunit 3B)
- KIF15 (kinesin family member 15)
- PLK1 (polo like kinase 1)
- UBE2C (ubiquitin conjugating enzyme E2 C)
- SPRR1A (small proline rich protein 1A)
- RFC3 (replication factor C subunit 3)
- MAP7 (microtubule associated protein 7)
- PODXL (podocalyxin like)
- DLGAP5 (DLG associated protein 5)
- SUV39H1 (SUV39H1 histone lysine methyltransferase)
- TMPRSS11E (transmembrane serine protease 11E)
- TYMS (thymidylate synthetase)
- MGLL (monoglyceride lipase)
- MCM7 (minichromosome maintenance complex component 7)
- CENPU (centromere protein U)
- GINS1 (GINS complex subunit 1)
- MCM3 (minichromosome maintenance complex component 3)
- FEN1 (flap structure-specific endonuclease 1)
- CDC6 (cell division cycle 6)
- PRSS23 (serine protease 23)
- SLPI (secretory leukocyte peptidase inhibitor)
- IGL (immunoglobulin lambda locus)
- CKS1B (CDC28 protein kinase regulatory subunit 1B)
- BASP1 (brain abundant membrane attached signal protein 1)
- ARHGDIB (Rho GDP dissociation inhibitor beta)
- BIRC5 (baculoviral IAP repeat containing 5)
- MELK (maternal embryonic leucine zipper kinase)
- MARCKS (myristoylated alanine rich protein kinase C substrate)
- RRM1 (ribonucleotide reductase catalytic subunit M1)
- USP1 (ubiquitin specific peptidase 1)
- FOXM1 (forkhead box M1)
- DDB2 (damage specific DNA binding protein 2)
- SAMD4A (sterile alpha motif domain containing 4A)
- AUTS2 (activator of transcription and developmental regulator AUTS2)
- CDC42 (cell division cycle 42)
- LMNB1 (lamin B1)
- POLE2 (DNA polymerase epsilon 2, accessory subunit)
- CXCL14 (C-X-C motif chemokine ligand 14)
- MAFF (MAF bZIP transcription factor F)
- HMGB2 (high mobility group box 2)
- NCAPG2 (non-SMC condensin II complex subunit G2)
- COL5A1 (collagen type V alpha 1 chain)
- KRT7 (keratin 7)
- COL5A2 (collagen type V alpha 2 chain)
- EZH2 (enhancer of zeste 2 polycomb repressive complex 2 subunit)
- CDKN2C (cyclin dependent kinase inhibitor 2C)
- ZWINT (ZW10 interacting kinetochore protein)
- SFN (stratifin)
- LIG1 (DNA ligase 1)
- KIF20A (kinesin family member 20A)
- FOSL1 (FOS like 1, AP-1 transcription factor subunit)
- BUB1 (BUB1 mitotic checkpoint serine/threonine kinase)
- IGFBP3 (insulin like growth factor binding protein 3)
- RAD51 (RAD51 recombinase)
- PI3 (peptidase inhibitor 3)
- SMC4 (structural maintenance of chromosomes 4)
- DNAJC9 (DnaJ heat shock protein family (Hsp40) member C9)
- IGFBP4 (insulin like growth factor binding protein 4)
- SERPINB2 (serpin family B member 2)
- RFC2 (replication factor C subunit 2)
- CNN1 (calponin 1)
- MAD2L1 (mitotic arrest deficient 2 like 1)
- MCM5 (minichromosome maintenance complex component 5)
- ECM1 (extracellular matrix protein 1)
- SORBS1 (sorbin and SH3 domain containing 1)
- CHEK2 (checkpoint kinase 2)
- TAGLN (transgelin)
- MCM4 (minichromosome maintenance complex component 4)
- AURKA (aurora kinase A)
- HES1 (hes family bHLH transcription factor 1)
- TOP2A (DNA topoisomerase II alpha)
- CCNF (cyclin F)
- S100A2 (S100 calcium binding protein A2)
- TPX2 (TPX2 microtubule nucleation factor)
- CD24 (CD24 molecule)
- KRT13 (keratin 13)
- DTL (denticleless E3 ubiquitin protein ligase adapter)
- RRM2 (ribonucleotide reductase regulatory subunit M2)
- CCNA2 (cyclin A2)
- RAD51AP1 (RAD51 associated protein 1)
- SLC43A3 (solute carrier family 43 member 3)
- KRT17 (keratin 17)
- KIF18B (kinesin family member 18B)
- GBP1 (guanylate binding protein 1)
- NET1 (neuroepithelial cell transforming 1)
- GINS2 (GINS complex subunit 2)
- CSE1L (chromosome segregation 1 like)
- MCM6 (minichromosome maintenance complex component 6)
- CDK1 (cyclin dependent kinase 1)
- DONSON (DNA replication fork stabilization factor DONSON)
- MCM10 (minichromosome maintenance 10 replication initiation factor)
- HMGB1 (high mobility group box 1)
- MCM2 (minichromosome maintenance complex component 2)
- HSPA8 (heat shock protein family A (Hsp70) member 8)
- CDC25A (cell division cycle 25A)
- DKK1 (dickkopf Wnt signaling pathway inhibitor 1)
- ASF1B (anti-silencing function 1B histone chaperone)
